Set: Ridaforolimus Mk-8669 Dalotuzumab Mk-0646 GSE79492 3
Species: Homo sapiens
Database: Enrichr library RNAseq Automatic GEO Signatures Human
Study: GSE79492
Set type: genes differentially expressed between conditions of a GEO RNA-seq study

Up-regulated or higher (250):
RASL11B IGDCC3 DMTN MAGED4 SEMA4B RHBDF1 AXIN2 SEMA4F PNRC1 CRTAP CCDC142 SYT17 BBC3 GRB7 BMF SNX21 TMEFF2 CAPN5 SELENOM MYCL TACSTD2 SLC25A29 PBXIP1 TGFBR2 MKNK2
TTYH2 SMIM5 ABCC3 ATF6B ZSWIM5 FRAT1 CNNM2 BRSK1 CLDN4 OLFM2 CACFD1 NATD1 ZBTB46 RNF43 MAB21L4 ASPRV1 TMEM150A HDAC5 EPHB4 CHST11 MXD4 EVL NDST2 SBK1 SPIRE2
LRFN2 WNT9A CATSPERH NEURL1 MAN2B1 VIPR1 HSPA2 CCDC71L XKR8 MEX3D REPIN1 FZD1 ZC3H10 EFNA1 STUM KCNJ8 RORC FKRP IP6K2 ZNF467 ZNF446 C2CD4D RNF224 ZNF853 ORAI3
EGLN3 HCAR1 DYRK1B CRELD1 PIK3IP1 TCTA ABTB1 GOLGA2P7 OSCP1 GBA2 BTG2 C4A GATA3 DNAJC4 FAM231D EFNA4 ATP6V1G2 TUBAL3 ITGBL1 ARFRP1 USP20 MYADM EDN1 ZBTB3 RNF215
COL2A1 CCN2 AP3B2 LARGE1 NTN4 ZBTB42 CBX4 DNAJB2 SLC39A13 EML2 CYP26A1 CALHM2 RETREG3 WBP1 SLC44A4 NOP53 PGPEP1 EXOC3L1 PLPP3 RHOH NECAB3 BICDL1 TNS2 IRX5 TMED4
B4GALNT4 ZBTB12 ZFTRAF1 ATP8B2 ZNF362 CBX7 IGSF9 TP53I11 KMT5C RASA4 RALGDS CLIP2 TXNIP ZFYVE1 FSCN2 OPRD1 TSPAN9 SLC4A3 ZBTB47 ZNF707 TSPAN31 C2CD2L MMP24OS FAM89B CUX1
FAM110B ZBED1 GOLGA2P10 CRY2 PCDH1 H2BC21 DBN1 AHRR H2AC8 PEX6 CLCF1 TMEM127 SPEF1 ZNF469 KCNE4 CUEDC1 H3C10 RGL2 MIB2 CD99L2 ARSG WDR45 SHC2 DBP RTL8C
MOB3C CTDSP1 ZNF775 NEDD4L CERK HYI ZC3H12A PHF1 LBX2 BCL9 CTDSP2 ZNF517 MC1R CFAP90 H4C15 DNAL4 TMEM8B CADM4 ACKR3 IFNLR1 MTHFR ANKRD9 AKT2 NACC2 ZHX2
JPH3 GABARAPL1 CAPN9 AC241585.1 WNT7B CDC42EP4 PPP1R3F VEGFB KCTD2 EEF2 CALML5 CPXM2 KLF13 CYB561D1 CEACAM5 FCGBP CFAP410 PRAF2 BMP4 STIMATE-MUSTN1 FAM43A SIX5 BRINP2 GGT7 MEF2D
ABHD16B KNDC1 ZBTB22 METTL25B SSR4P1 ERBB2 LMBR1L PRX EPHB3 CIMAP1B ARHGEF37 PHLDB3 SOX9 SMPD3 DUSP4 OPRL1 LFNG CMTM3 KRT10-AS1 B3GNT8 CREB3L4 SERTAD3 CCDC87 SGPL1 ZNF747

Down-regulated or lower (250):
ABLIM1, AC240274.1, ACAT1, ACAT2, ACTL6A, ADAM2, ADAMTS19, ADAT2, ADK, AGK, AIRIM, AK4, ALDH1A3, AMD1, AMMECR1, ANAPC7, ANLN, AOX1, AP3B1, ARHGEF26, ATAD2, BCL11B, BLM, BMS1, BRI3BP,
BRIX1, BUB1, BUB1B, CA12, CACNA1I, CCDC110, CCNA2, CDC25A, CDC6, CDCA2, CDCA7, CENPN, CENPP, CENPU, CEP128, CEP55, CEP78, CHAC2, CHEK1, CIP2A, CKS1B, COA7, CPAP, CSE1L, CTD-2116N17.1,
CTR9, CYP1B1, DDIAS, DDX10, DDX21, DDX46, DDX47, DEPDC1B, DHFR, DHX33, DIAPH3, DLAT, DLGAP5, DNA2, DNAJC9, DSN1, E2F6, ECT2, EIF2B3, EIF2S1, ERCC6L, ESCO2, EXO1, EXOSC8, FANCI,
FARSB, G3BP2, GARS1, GINS1, GLMN, GMNN, GMPS, GNL2, GPATCH4, GRHL2, GTPBP4, GULP1, H2AZ1, HELLS, HMGCS1, HNRNPA3P6, HSDL2, HSPA4, HSPA9, HSPD1, IARS1, IL17RB, IMMT, IPO11, IPPK,
ISOC1, KANK1, KCNK6, KIF11, KIF21A, KIF23, KIF4A, KLF10, KNL1, KNSTRN, KNTC1, KPNA1, KPNA2, KPNA3, KPNB1, LBR, LHX4, LMNB1, LYAR, MAGI3, MAK16, MASTL, MATN2, MCM10, MCM6,
ME1, MEGF9, MELK, METAP1, MIMS1, MIS18A, MITF, MLKL, MRPL39, MRPS35, MTFR2, NAA15, NBPF1, NBPF8, NCAM2, NCAPG, NCAPG2, NCAPH, NDC80, NECAB1, NIP7, NKRF, NOL10, NOM1, NOP56,
NR5A2, NUCLEOLIN, NUFIP1, NUP107, NUP155, NUP205, PAICS, PAK1IP1, PALB2, PALS2, PARPBP, PCLAF, PCNA, PDSS1, PITPNB, PLCH1, PNPT1, POLE2, POLR1B, POP1, PRC1, PRIM1, PRR11, PSMD1, PSMG1,
PSTPIP2, PTPRCAP, PUS7, RACGAP1, RAD21, RAD51, RAD51AP1, RAI14, RBBP9, RDH11, REEP1, RFC3, RFC5, RINT1, RIOK1, RRM1, RRM2, RRP1B, SEH1L, SGO1, SHCBP1, SINHCAF, SKA1, SKA3, SLC22A5,
SLC27A6, SLC31A1, SMC2, SNRPA1, SPAG5, SPC25, SRPK1, SRSF7, STARD4, STIL, STK26, SUPT16H, SUPV3L1, SYNCRIP, TARS1, TBCE, TDG, TEX10, TFAP2C, TFRC, TGS1, TIFA, TIMM8A, TIPARP, TMED8,
TMEM97, TMPO, TOP2A, TPX2, TRIP13, TRMT6, TSLIG3A, TSR1, TTF2, TYMS, UBE2T, UBR7, UCHL3, UIMC1, USP14, USP31, VPS35, VRK1, WDR3, WDR43, WDR76, ZNF367, ZNF551, ZW10, ZWINT
